# Pinaverium

Organism: Homo sapiens
Source: Enrichr library LINCS L1000 Chem Pert Consensus Sigs
Set type: genes differentially expressed after treatment with a drug or compound
Resource: https://maayanlab.cloud/sigcom-lincs/#/Download

Up-regulated or higher (243):
ABCA8, ACSM3, ADD3, ADH1C, ADRA2A, AK4, ALCAM, ANGPTL4, ANO10, ANPEP, AOC1, AOX1, APLP2, APMAP, ARNT2, ARPP21, ASNS, ATG3, AZGP1, BANK1, BASP1, BST2, C1RL, CA2, CALML5,
CCN3, CCNB1, CCR7, CD40, CD44, CD59, CDC20, CDC42EP3, CDCA4, CDKN1C, CEACAM8, CHAC1, CHEK2, CHI3L1, CHN1, CLIC2, CNN2, CNOT8, CPB1, CST3, CSTA, CTSC, CTSO, CXCL12, CXCL13,
CXCL14, CYBRD1, CYCS, DAZAP2, DCLK1, DDIT4, DEPTOR, DHCR24, DIO1, DNAJA3, DNASE1L3, EAPP, EDNRB, EIF2S3, ENO1, ENPP2, EPB41L4B, EPHX1, ERGIC3, ETNPPL, EXT1, FABP1, FAM13A, FCER1A, FCN2,
FEZ1, FMO5, FNDC3B, FOLR1, GALNT3, GANAB, GATA2, GATM, GGH, GOLT1B, GPAA1, GPER1, GPI, GPM6B, GPR18, GREM2, GRIA2, GSTA1, GSTK1, HAT1, HBB, HILPDA, HK2, HLA-DQB1, HLF,
HMGCS2, HSD11B1, HSD17B2, HSPA6, HSPA8, IFI30, IFITM1, IFITM2, IFRD2, IGFBP4, INSIG2, IRF8, JCHAIN, KRT14, KRT19, KRT7, LAMP5, LEPR, LGALS1, LMBRD1, LMNB1, LRP2, LRRC31, LTF, LUM,
LY6E, LY75, LYN, MAGEA3, MAGEA6, MAMLD1, MAN2A1, MAP7, MARCKSL1, MAT2B, MMADHC, MRPL15, MRPS30, MS4A1, MS4A3, MT1E, MT1F, MT1G, MT1H, MT1HL1, MT1M, MYBL1, NDFIP1, NIT2, NNMT,
NPY1R, NREP, NRGN, NRXN2, NTRK2, NUSAP1, OBSL1, ORC1, P2RX5, PCK1, PCK2, PDCD2, PDIA3, PDZK1, PEA15, PHGDH, PIP, PIP4K2A, PLAT, PLIN2, PLPP3, PON2, PON3, PPA1, PPBP,
PRDX2, PRKD3, PSAT1, PTGER4, QPRT, RAB33A, RAD23B, RESF1, RHOBTB3, RNASET2, RTN4, SATB2, SCGB1D2, SCGB2A1, SCGB2A2, SDCBP, SEC14L2, SELENBP1, SELENOP, SERPINA1, SERPINE2, SERPINI1, SI, SKAP2, SLC1A1,
SLC22A5, SLC25A13, SLC25A46, SLC26A2, SLC26A3, SLC27A2, SLC2A1, SLC35A5, SLC35E2B, SLC38A2, SLC39A14, SLC5A6, SLCO1B3, SMC1A, SPTSSA, SRGN, SST, ST6GALNAC2, STK17A, STMN2, TAC1, TCN1, TGFBR3, TMEM59, TMSB15A,
TNIP1, TPBG, TPD52L1, TPI1, TRIM36, TSC22D1, TSPAN13, TXNIP, UBE2C, UBE2E3, UGT2A3, UGT2B15, UGT2B17, UGT2B28, VCAM1, VEGFA, WFDC2, ZG16

Down-regulated or lower (247):
SERPINF1, LAMA4, CD55, AEBP1, EDNRA, CPE, ELK3, RPS4Y1, CALD1, IL1RN, HPSE, SPOCK2, GPRC5B, MID1, CCL20, NR3C1, KLK10, CXCL1, RUFY2, SYNM, ARG2, CDKN1A, DPEP1, TACC2, IRS1,
MYLK, PTP4A3, HERC5, SULT1C2, APOC1, PALLD, RAB11FIP1, GIMAP4, PAPSS2, ELF3, SIK1, CSRP2, PDGFRL, SRC, DDX3Y, MICAL1, SCEL, COX7A1, LYPD1, CUX1, ANKRD11, LAIR1, TNS1, FGG, AOPEP,
CHMP4A, PDLIM3, JAG1, ZSCAN18, RGCC, RHOBTB1, STON1, ARMCX1, KIF14, MUC5B, CCN2, CAV2, FBN2, PSME4, KDM5D, COG7, SOBP, FHL1, STAG3, CYP3A5, NPAS2, EMP1, INAVA, FNBP1L, INSR,
AGR2, PCP4, ADAM9, TBC1D8, SLC6A15, PTGIS, PBX1, USP9Y, CRISP3, GCNT3, AKR1B10, BPIFA1, CXCL3, COL11A1, PCDH17, CRNN, THBS4, BAG2, ABCC5, NYNRIN, FRMD4B, BICD2, UPK1A, LRRC37A3, GNAI1,
MRPS16, UCHL1, STAB1, NFATC1, ZMAT3, AHNAK2, MEIS2, PAEP, NBEAL2, MRPS2, COL5A2, ASPN, TM4SF4, LPP, SPP1, IRS2, TPM2, PTPN13, SNX7, AKR1C2, PDLIM5, MYH11, PRKAR2B, ALDH1A1, TBL1X,
UPK1B, TNFAIP3, ZNF185, FILIP1L, MUC4, CIAO3, PFN2, SULF1, TUBB2A, SPARC, GSDME, CXCL5, FXYD6, ATP8B1, ASAP2, GPNMB, SNAPC1, CEACAM5, ZDHHC11, KLF2, TRAPPC3, HOPX, RUBCNL, MTUS1, IQCK,
MSMB, CES1, REC8, SPRR3, REG1A, MLF1, NT5C2, MOXD1, MAPK13, COL2A1, KLK13, SH3TC1, CXCL8, AMIGO2, CA12, ARHGAP29, COQ8A, IL18, EIF1AY, SPRR2B, TMPRSS11D, SOD2, RRAGD, CRIM1, ABCA1,
FGFBP1, DOCK4, HPS4, A2M, AKTIP, GPX2, CCN1, CXADR, HMGCS1, SPINK1, PLN, PIK3C2B, HIP1, SORBS1, PRKCH, ATP6V1D, MTCL1, LAMB1, MEIS1, TTC39A, ABHD4, ALOX5, BIK, ALDH1A2, COLEC12,
NPIPB3, TGM1, COL10A1, CYP1A1, STK38, DES, LTB, TSPYL5, ID4, BPHL, NQO2, LOXL2, CNN1, PTBP2, DCHS1, NFAT5, PLEKHM1, NACC2, ATP2A2, MGP, PKD2, IDE, HSPB8, YBX3, PLS1,
IFRD1, KRT13, FGA, COL5A1, BLNK, CYP24A1, ACTG2, RHCG, SLC24A3, F3, TBC1D1, TESC, CAST, TGM3, RAMP1, DIP2C, KLK11, EPHA2, C3AR1, TIMP3, PNMA8A, ALDH1A3
